Organism: Homo sapiens
Source: Enrichr library LINCS L1000 Chem Pert
Set type: genes differentially expressed after treatment with a drug or compound
Resource: https://clue.io/

Up-regulated or higher (126):
ABCA1, ABHD2, ACSF2, ACTG1, ADCY2, ADCYAP1, ADGRE5, ADH5, AHR, AK2, AKIRIN2-AS1, AKR1C2, ALDH3A2, ALG12, APEH, APMAP, ARHGAP19, ARID5B, ATN1, ATP11B, ATP2B1, ATXN2L, BATF, BHLHE40, C5,
CA4, CACNG4, CACNG5, CAV2, CBFA2T2, CCDC106, CCL17, CCL25, CCND1, CCR9, CDC14B, CDH17, CEP68, CEP72, CEP76, CFH, CLN5, CLN8, CLU, CNOT6, CNPPD1, COL4A3, COMMD8, CPD, CRIPT,
CRISP1, CTRB2, CYLD, DHRS7, DICER1, DLEC1, DLGAP4, DNAI2, DNMT3L, DPT, DSG2, DSN1, DTNA, EAF2, EDA, EDEM3, ENDOU, ENSA, ESR1, FBXO9, FOXF1, GCFC2, GGA2, GUF1, H2BC8,
HAVCR1, HBB, HDAC6, HLA-DRA, HSD17B11, HUS1, IL16, IL22RA1, INF2, INHBE, ITGA2B, ITGB1, ITGB5, ITGB6, ITPR1, JPT2, KNL1, LAP3, LMO4, LOC145678, MIA2, MLNR, MVB12B, NOP14-AS1, NPAS2,
NRIP3, PAX4, PLCE1, PMM2, POU5F1P4, PPP1CA, PPP2R5D, PRKAG2, PTK2B, PTPN6, RADX, REEP5, RTN3, SH3BP5, SMC1A, SORBS3, SYNGR3, SYNRG, TBC1D1, TLCD3A, TMEM230, UBQLN2, UNC93B1, UTP14A, ZC3H7B,
ZNF821

Down-regulated or lower (141):
- ABCD1 (ATP binding cassette subfamily D member 1)
- ACTB (actin beta)
- ACTG1 (actin gamma 1)
- ACTR3 (actin related protein 3)
- ACTR5 (actin related protein 5)
- ADAM5 (ADAM metallopeptidase domain 5 (pseudogene))
- ADCK2 (aarF domain containing kinase 2)
- ADCY1 (adenylate cyclase 1)
- ADGRE3 (adhesion G protein-coupled receptor E3)
- ADSS2 (adenylosuccinate synthase 2)
- AFF1 (ALF transcription elongation factor 1)
- AKR1C1 (aldo-keto reductase family 1 member C1)
- ALAD (aminolevulinate dehydratase)
- ALOX12 (arachidonate 12-lipoxygenase, 12S type)
- ALOX12B (arachidonate 12-lipoxygenase, 12R type)
- AMD1 (adenosylmethionine decarboxylase 1)
- AMH (anti-Mullerian hormone)
- ANAPC5 (anaphase promoting complex subunit 5)
- ANK1 (ankyrin 1)
- ANKRD2 (ankyrin repeat domain 2)
- ANKRD36BP2 (ankyrin repeat domain 36B pseudogene 2)
- ANXA5 (annexin A5)
- AOAH (acyloxyacyl hydrolase)
- APAF1 (apoptotic peptidase activating factor 1)
- ARL1 (ARF like GTPase 1)
- ARL3 (ARF like GTPase 3)
- ASB1 (ankyrin repeat and SOCS box containing 1)
- ASB8 (ankyrin repeat and SOCS box containing 8)
- ASGR2 (asialoglycoprotein receptor 2)
- ASTN1 (astrotactin 1)
- ATP6V1D (ATPase H+ transporting V1 subunit D)
- ATP8B4 (ATPase phospholipid transporting 8B4 (putative))
- AZGP1 (alpha-2-glycoprotein 1, zinc-binding)
- BABAM2 (BRISC and BRCA1 A complex member 2)
- BAD (BCL2 associated agonist of cell death)
- BBLN (bublin coiled coil protein)
- BCL6 (BCL6 transcription repressor)
- BMAL1 (basic helix-loop-helix ARNT like 1)
- C22orf31 (chromosome 22 open reading frame 31)
- CAPNS1 (calpain small subunit 1)
- CAPRIN1 (cell cycle associated protein 1)
- CASP10 (caspase 10)
- CCR4 (C-C motif chemokine receptor 4)
- CCT5 (chaperonin containing TCP1 subunit 5)
- CD47 (CD47 molecule)
- CD86 (CD86 molecule)
- CDC6 (cell division cycle 6)
- CDH18 (cadherin 18)
- CDH2 (cadherin 2)
- CDKL5 (cyclin dependent kinase like 5)
- CENPA (centromere protein A)
- CEP135 (centrosomal protein 135)
- CES3 (carboxylesterase 3)
- CIB2 (calcium and integrin binding family member 2)
- CLIC4 (CLIC family member 4)
- CLUL1 (clusterin like 1)
- CNGB3 (cyclic nucleotide gated channel subunit beta 3)
- CNOT4 (CCR4-NOT transcription complex subunit 4)
- CNTLN (centlein)
- COPB2 (coat protein complex I subunit beta 2)
- COX7C (cytochrome c oxidase subunit 7C)
- CPNE3 (copine 3)
- CYP1A1 (cytochrome P450 family 1 subfamily A member 1)
- DAXX (death domain associated protein)
- DBN1 (drebrin 1)
- DCAKD (dephospho-CoA kinase domain containing)
- DDX19A (DEAD-box helicase 19A)
- DDX27 (DEAD-box helicase 27)
- DEGS1 (delta 4-desaturase, sphingolipid 1)
- DLK2 (delta like non-canonical Notch ligand 2)
- DLX4 (distal-less homeobox 4)
- DNPH1 (2'-deoxynucleoside 5'-phosphate N-hydrolase 1)
- DPY19L2P2 (DPY19L2 pseudogene 2)
- DUSP3 (dual specificity phosphatase 3)
- DUSP4 (dual specificity phosphatase 4)
- DYNLL1 (dynein light chain LC8-type 1)
- EED (embryonic ectoderm development)
- EFCAB14 (EF-hand calcium binding domain 14)
- EID1 (EP300 interacting inhibitor of differentiation 1)
- ELMO1 (engulfment and cell motility 1)
- ENOPH1 (enolase-phosphatase 1)
- EPHB1 (EPH receptor B1)
- EVA1B (eva-1 homolog B)
- FERMT2 (FERM domain containing kindlin 2)
- FGF18 (fibroblast growth factor 18)
- FKBP15 (FKBP prolyl isomerase family member 15)
- FKBP4 (FKBP prolyl isomerase 4)
- FLAD1 (flavin adenine dinucleotide synthetase 1)
- FLJ11292
- FOLH1 (folate hydrolase 1)
- FUT2 (fucosyltransferase 2 (H blood group))
- GAP43 (growth associated protein 43)
- GFI1B (growth factor independent 1B transcriptional repressor)
- GGTLC2 (gamma-glutamyltransferase light chain 2)
- GMIP (GEM interacting protein)
- GML (glycosylphosphatidylinositol anchored molecule like)
- GNAS (GNAS complex locus)
- GPX7 (glutathione peroxidase 7)
- GTF2A1 (general transcription factor IIA subunit 1)
- GUCY1A2 (guanylate cyclase 1 soluble subunit alpha 2)
- H2BC5 (H2B clustered histone 5)
- H2BC9 (H2B clustered histone 9)
- H3-3B (H3.3 histone B)
- HADHB (hydroxyacyl-CoA dehydrogenase trifunctional multienzyme complex subunit beta)
- HLA-DRB6 (major histocompatibility complex, class II, DR beta 6 (pseudogene))
- HYOU1 (hypoxia up-regulated 1)
- IGFBP3 (insulin like growth factor binding protein 3)
- JMJD6 (jumonji domain containing 6, arginine demethylase and lysine hydroxylase)
- KIFBP (kinesin family binding protein)
- LAGE3 (L antigen family member 3)
- LBR (lamin B receptor)
- MAP4K4 (mitogen-activated protein kinase kinase kinase kinase 4)
- MAPK13 (mitogen-activated protein kinase 13)
- MAPK9 (mitogen-activated protein kinase 9)
- MICALL1 (MICAL like 1)
- MYL9 (myosin light chain 9)
- NIBAN1 (niban apoptosis regulator 1)
- OXCT1 (3-oxoacid CoA-transferase 1)
- P4HA2 (prolyl 4-hydroxylase subunit alpha 2)
- PHGDH (phosphoglycerate dehydrogenase)
- PIP4K2B (phosphatidylinositol-5-phosphate 4-kinase type 2 beta)
- PTPRC (protein tyrosine phosphatase receptor type C)
- PTPRK (protein tyrosine phosphatase receptor type K)
- RAB31 (RAB31, member RAS oncogene family)
- RALA (RAS like proto-oncogene A)
- RECK (reversion inducing cysteine rich protein with kazal motifs)
- RETREG1 (reticulophagy regulator 1)
- RRN3 (RNA polymerase I transcription factor RRN3)
- SACK1E (scaffolding CK1 anchoring protein E)
- SATB1 (SATB homeobox 1)
- ST3GAL5 (ST3 beta-galactoside alpha-2,3-sialyltransferase 5)
- STAT5B (signal transducer and activator of transcription 5B)
- TARBP1 (tRNA guanosine 2 -O-methyltransferase TARBP1)
- TFDP1 (transcription factor Dp-1)
- TGFBR2 (transforming growth factor beta receptor 2)
- TIMM17B (translocase of inner mitochondrial membrane 17B)
- TOR1A (torsin family 1 member A)
- TXNL4B (thioredoxin like 4B)
- UBE2L6 (ubiquitin conjugating enzyme E2 L6)
- WNT6 (Wnt family member 6)
- ZC2HC1C (zinc finger C2HC-type containing 1C)

Gene list: CPC014 MCF7 24H-ei-215-10.0
